Gene list: CRCGN014_HEPG2_24H:C04
Species: Homo sapiens
Database: Harmonizome dataset Carcinogenome Chemical Perturbation Carcinogenicity Signatures
Description: n-phenyl-p-phenylenediamine.hcl 39.6 um perturbation at 24 h in HEPG2 (Carcinogenome)
Set type: small molecule perturbation
Association: gene-small molecule perturbation associations by differential expression of gene following small molecule perturbation
Measurement: gene expression by L1000 assay

Increased expression (50):
DYNLT3, ABCB6, MAP7, ADGRE5, CDC25B, PNKP, CBR3, GNAI1, ADRB2, DDB2, HLA-DRA, HOXA5, RPP38, P4HTM, IDE, NR1H2, MICALL1, VAV3, ALAS1, SNAP25, ABHD4, DFFA, BLCAP, GAA, ABHD6,
CDPF1, DNAJB2, BDH1, NOL3, ZNF589, ATP6V0B, SMIM40, P4HA2, ANO10, PSMG1, POLG2, CCNF, INPP1, ELAC2, TCFL5, HSPA1A, PSME2, PTGDS, LAGE3, GPER1, CCP110, CYCS, SOCS2, BLMH, SQSTM1

Decreased expression (40):
CNDP2 LDHD RPIA HYOU1 PPP2R3C TRIB3 PTPRK HSD17B11 GOLT1B CCDC86 STUB1 IARS2 SLC35F2 CDKN1B ITGB1BP1 ADI1 HMGCR SLC7A5 ZNF586 OXA1L S100A4 ZDHHC6 BNIP3L TSEN2 HMGCS1
EDN1 EIF5 GNAS MNAT1 SCG5 TLE1 MAPK13 SLC25A13 AVEN TNFRSF21 PCCB TIMM10 CTNNAL1 PTPRG MYBPC2
